Glycine-2000 mg/kg in CMC-Rat-Kidney-5d
Rattus norvegicus, Enrichr library DrugMatrix

Set type: genes differentially expressed in rat or human cells and tissues after a compound
Resource: https://ntp.niehs.nih.gov/drugmatrix/

Up-regulated or higher (281):
Aadat, Acadl, Adora3, Adss2, Auh, Aldh6a1, Amacr, Amfr, Ankrd10, Ankrd13c, Anpep, Anxa1, Arf4, Arl6ip5, Atp1b1, Atp5mc1, Atp5mc2, Atp5mc3, Atp6v0b, B3galnt1, Baat, Bbs2, Bckdhb, Bkgd, Bnip3l,
Brk1, Brox, C18h18orf32, C1galt1c1, Calb1, Cavin2, Cbr4, Ccdc126, Cct2, Cd99l2, Cdc50a, Cdh1, Cdo1, Cggbp1, Chd1l, Chmp5, Chpt1, Churc1, Ciao2a, Clns1a, Cltrn, Cmbl, Col4a5, Cox7b, Cp,
Cpeb4, Cryz, Cstb, Cth, Ctnnal1, Ctsl, Cul3, Cxcl12, Dcn, Dlg1, Dnaja2, Dock8, Egf, Eif2s1, Eif5, Enpep, Ephx2, Exosc4, Fbln5, Fbxl5, Fbxo11, Fcgrt, Fmnl2, Fndc3a, G0s2,
G3bp2, Galnt11, Gbe1, Gchfr, Gclm, Gdi2, Ggh, Glod5, Glrx3, Glul, Gng13, Gpm6a, Gsta2, Gstp1, Gucy1b2, Hacl1, Hadhb, Hao2, HIAT1, Hif1a, Hmga2, Hmgb1, Hnmt, Hnrnpk, Hnrnpm,
Hsd17b10, Hspa8, Hspe1, Hypk, Inhbe, Irak2, Itm2c, Itpa, Ivd, Kdelr2, Kifc1, Kmt2c, Krcc1, Lage3, Lamb1, Laptm4b, LOC103690178, LOC685548, LOC690109, Lsm14a, Ltap1, Ltn1, Luc7l2, Lypla1, Lyz2,
Macrod1, Mal2, Map4k3, Marchf6, Marcks, Mat2b, Mccc1, Mdh2, Mgst1, Mpc1, Mpdu1, Mrpl15, Mrpl28, Mrpl32, Mrpl41, Mrpl53, Mrpl9, Mrps23, Mrps33, Mrps5, Mrps7, Msl3, Mtx2, Nae1, Nap1l4,
Ncbp1, Ndfip1, Ndufb8, Ndufs2, Nek7, Nfe2l2, Nid2, Nlgn2, Nme2, Nnt, Nptn, Nptxr, Nrep, Nubp1, Nudt4, Nudt7, Oplah, Pabir1, Pacc1, Pcolce, Pdcd6ip, Pecr, Pfdn5, Pgcka1, Pisd,
Pnpt1, Pole4, Polr2g, Popdc2, Ppp1cb, Ppp1r1a, Ppp1r1b, Ppp2cb, Prdx2, Prkci, Prpsap2, Prss8, Psma2, Psma6, Psmb10, Psmb4, Psmb7, Psmc2, Psme1, Pts, Rab11a, Rab5if, Ran, Ranbp9, Rap1gap,
Rbbp7, Rbis, Rec114, Reck, Rfx7, Rhoc, Rida, Rmnd5a, Rnf128, Rpl13a, Rpl32, Rpl35a, Rpl39, Rps10, Rps20, Rpsa, Sar1b, Scoc, Selenof, Selenoh, Sephs2, Serf2, Sft2d1, Slc22a12, Slc25a30,
Slc2a5, Slc30a9, Slc38a2, Slc7a12, Slco1a1, Slco1a8, Snn, Snrnp27, Sod2, Sorbs1, Sostdc1, Stt3b, Suclg1, Sult1c2a, Tacr1, Tagln2, Tbca, Tfam, Tgoln2, Timm10, Timm8a1, Tm9sf2, Tmem14c, Tmem223, Tmem256,
Tmem50a, Tmt1a, Tpt1, Trpm7, Tsen34, Tspan12, Txn1, Txndc12, Tyrobp, Uba2, Ubl3, Umod, Uqcrh, Urod, Usp18, Usp3, Usp33, Vegfa, Vps51, Wapl, Washc3, Wdr11, Wdr13, Wfdc2, Wls,
Yipf5, Yrdc, Ythdf3, Zfand6, Zfp330, Zfp36l2

Down-regulated or lower (319):
Dynll2, Fh, Acadvl, Cyp51, Selenbp1, Dmgdh, Glb1, Acox1, Slc4a4, RGD1561181, Mrps12, Slc6a8, Degs1, Gyg1, Cryab, Sparc, Acta2, Snx3, Fmo1, Gal, Acss2, Sephs1, Prxl2b, Rtl8a, Tsc22d4,
Atp5po, RGD1564906, Armc10, Irf2bpl, Alas2, Slc25a10, LOC682217, Mrpl17, Tsen15, Psmc4, Acaa2, Raly, Xylb, Fads1, Etfb, Bsg, Stmp1, Acy1, Hexa, Chd8, Acadm, Mpst, Echs1, Ldhal1, Adam15,
Ndufb5, Ndufs7, Grhpr, Litaf, Fbp1, Glyatl2, Kalrn, Haao, Ndufa5, Napa, Palm2akap2, Dek, PTHR1, Rnf7, Espn, Adh1c, Scamp4, Cycs, G6pc1, Use1, Dnajc3, Copb2, Eef2, Rbp1, Hspa5,
Pyroxd2, Slc22a2, Hibadh, Uap1l1, S100a4, Ahcy, Canx, Tnfsf13, Copa, Ppp2ca, Ldhb, Crat, Psat1, Rps19, Apoo, Idh3g, Odc1, Mbd3, Glmp, Cnpy3, Ninj1, Hebp1, Comt, Ddc, Sumo3,
Slc3a2, Dcxr, Pmm2, Gclc, Isyna1, Prkg2, LOC302085, Gstt3, Ndufb7, C13h1orf115, Pttg1ip, Atp5f1d, Osgin1, Pgk1, Tnpo3, Dpp7, Btf3, Ptprj, Htra1, Rpl10a, Cyb5a, Prph, Pxmp2, Atp6ap2, Rpl12,
Mpp1, Acd, Tmlhe, Epcam, Kank1, Gatm, Pnrc1, Hmgn1, Gadd45a, Jagn1, Agxt2, Tle5, Sert1, Crtap, Phpt1, Gpx3, Id2, Ip6k1, Herpud1, Krt7, Xylt1, Slc29a3, Os9, Cpq, Oxa1l,
Rps3a, Dpp4, Wbp1l, Akr1b1, Sdcbp, Jup, Abcc4, Cotl1, Spp2, Polr2f, Pdk2, Kcna5, Hsbp1, Scnm1, Cd63, Lmcd1, Tcp1, Pck1, Sod1, Mrps16, Calm3, Cuta, Pmvk, Cfl1, Ccdc47,
Galnt2, Gnb1, Tubb4b, Abhd17c, Ctbp1, Lamp1, Arpin, Fxyd2, Cyp2e1, Msmo1, Cib1, Bag1, Bckdk, Ccn2, Agpat2, Mrfap1, Anapc5, Cbs, Slc27a2, Psmd2, Ak3, Slc6a12, Akr7a3, Pgam1, Smpd1,
Dync1i2, Dst, Hnrnpf, Stat3, Erp29, Maf, Eps8, Alkbh3, HIST1H4B, Plac8, Fam20c, Sdhb, Mif, Cdhr5, Lrp2, Pgrmc1, Tmem252, Abhd14b, Col18a1, Csde1, Rpl10, Snw1, Clcnka, Stmn1, Slc3a1,
Bmal1, Ndrg1, Ldha, Ndufb10, Camk2n1, Poc1a, Cxxc5, Wbp2, Mrpl11, Efr3a, Tsc22d1, Micos10, Ndufaf8, Capn6, Copz1, Vdac2, Nupr1, Apoe, Fth1, Glyr1, Guk1, Tor1aip1, Nudt16l1, Msrb1, Spp1,
Klf9, Cisd3, Rnf10, Mrpl27, Timm13, Mrpl43, Akr1a1, Selenop, Coa5, Hmgn3, Eif2b4, Tst, Btg2, Plpp3, Lman1, Ilk, Cops9, Tgm2, Rps15, Scamp2, Cpd, Mtarc2, Tpm4, Igfbp5, Slc7a7,
Rps6, Pah, Prodh2, Nop53, Etnk1, Lrpap1, Ezr, Ethe1, Taldo1, Trappc1, Rps11, RT1-Da, Ddx24, Slc25a3, Wdfy1, Tprg1l, Txnip, Dgkg, Gars1, Aldh3a2, Folr1, Pbld1, Cela1, Apcs, Samm50,
Btbd2, Thnsl2, Rack1, Rab17, Srsf5, Dio1, Rpl29, Nme1, Trim28, Slc22a1, Esd, Psph, Zeb1, Etf1, Rpl6, Tpp1, Hk1, Tff3, Rps17
